Gene set: LIVF001-022
Species: Homo sapiens
Database: Enrichr library LINCS L1000 Chem Pert Consensus Sigs
Set type: genes differentially expressed after treatment with a drug or compound
Resource: https://maayanlab.cloud/sigcom-lincs/#/Download

Up-regulated or higher (240):
ABCG1, ACTN1, ACTN4, ADARB1, ADGRF5, ADI1, AKAP12, AKAP9, AKR1B10, ALDH1A1, ALOX5AP, ANK3, ANXA1, ANXA3, APOE, ARHGEF7, ASS1, ATAD2B, ATP2A3, ATP5PD, ATP6V1B1, ATP6V1D, BAG3, BCAT1, BCL2A1,
BIK, CAPNS1, CDC42BPA, CDH1, CDK11A, CLEC11A, CLGN, CLIP2, COG7, COL18A1, COQ8A, COTL1, COX7B, CPM, CPT1A, CRABP1, CRYBG3, CS, CSF2RB, CTSC, CXCL5, CXCL8, CYP1A1, DDAH1, DDRGK1,
DDX42, DEFB1, DEPP1, DLD, DNAJA3, DNMT3A, DROSHA, EAF2, EEF1A2, ELOB, EXT1, FBN2, FCGBP, FCGR2A, FGF1, FTH1, GADD45B, GALC, GALNT10, GAS6, GNAQ, GOLM1, GPRC5B, GPX1, GPX2,
GSTM3, GSTP1, GTF3A, GUCY1B1, HABP2, HAL, HEY1, HHEX, HMGCS1, HOXA10, HPGD, HSPA1A, HSPA2, HSPH1, ICAM2, IFI27, IFI44, IFI44L, IGHMBP2, IL32, IQGAP2, IQSEC1, IRS2, ISG15, ITM2C,
JCHAIN, JUP, KCNK3, KLF2, KLF6, KRT18, KRT8, LAMC1, LAMP5, LGALS4, LMNA, LOXL2, LRIG1, LRRC17, LSS, LY75, LYRM4, LZTS3, MAPKAPK2, MBOAT2, ME1, MEST, MGLL, MLH3, MLLT11,
MLPH, MRPL57, MSX1, MT1E, MT1F, MT1X, MTHFD1, MTMR14, MUC5AC, MYB, MYH10, NCALD, NDUFA6, NDUFB1, NEDD9, NEFM, NKX2-2, NME3, NOX4, NPTX2, NQO1, NRCAM, NXN, OXTR, P2RX4,
P2RY14, P4HTM, PACSIN2, PAPOLA, PAPSS2, PCNA, PCNT, PCSK1N, PDE3B, PDZD2, PELI2, PFKL, PFN1, PGGHG, PLA1A, PLCB4, PLLP, PLXDC1, PLXNB2, PNMA2, PNMA8A, PNPLA2, POLR1D, PPIF, PROM1,
PRR5, PRUNE2, PTCH1, PTGER4, PTP4A3, PYCARD, PYGB, QPCT, RAB11FIP1, RAI14, RELN, RETREG1, RGL1, RHOB, RRBP1, RUFY2, SAMSN1, SATB2, SCGB1A1, SCGB2A1, SDC1, SEMA5A, SFRP1, SH3YL1, SHOX2,
SLC12A2, SLC25A11, SLC39A8, SLC4A8, SLPI, SMAD1, SMURF2, SMYD3, SPINT2, SPTBN1, STK39, STXBP6, SUB1, SUCLG1, SULT1C2, TAGLN2, TAX1BP3, TBC1D31, TBCE, TIMM22, TNFAIP2, TNFRSF17, TNFSF10, TNFSF4, TRIB2,
TSPO, TTC39A, TTLL12, TUBA1A, TYK2, TYRP1, UGT2B28, UQCR11, VAMP8, WIPI1, YY1AP1, ZFHX4, ZIC1, ZNF512B, ZYX

Down-regulated or lower (249):
CTSO, MXI1, ACTG2, CD81, MPZL2, NOC3L, NR2F1, SVIL, ROCK1, G3BP2, IFRD2, COL1A2, S100P, ABCA6, SLC14A1, STK26, MPPE1, PPP1R3C, WDR37, HSD17B6, ODC1, TCN1, ITGB1, BMI1, SLC2A5,
AQP3, SLC25A28, ALDH1A3, PAPSS1, MEF2C, ZNF248, SMCHD1, SERPINA3, EFEMP1, NR4A2, KRT15, PRKCB, COL4A6, SERPINI1, CYBRD1, SH3BGRL, ELL2, ARHGAP12, HP, MTPAP, WIF1, TLR4, TTR, HDGF, EGR2,
ADGRG2, MFAP1, TSPAN5, GPC1, GSTT1, RARRES1, APOA1, CGRRF1, ADCY1, CLU, GAS1, SERINC5, KCTD5, GTPBP4, TGIF1, TIAM1, ANGPTL4, PEX11A, PTPN2, GREM1, CCL4, KCND3, PPP2R3A, FUT9, RAB11FIP2,
FN1, ZFPM2, CUL2, HMGB3, TUBB, ANGPT1, COL6A3, ZNF22, CEP76, PSAP, KRT19, VPS26A, BMP7, HOXB6, CCNG2, PGK1, GHITM, RNMT, HPRT1, PGAM1, COL3A1, EXOSC7, SLC38A1, CNN1, TCEAL2,
NDUFV2, DPYSL3, DEFA5, ENO2, MMP19, BEX1, TIMP3, SPTSSA, TMEM47, CHAC1, SPG11, EGR3, KCNJ8, ASPH, COL4A5, PPP4R1, YES1, DIXDC1, DMXL1, ACTR2, PCP4, CTSZ, PLN, RBPMS, ABI1,
CFH, SHMT2, RRS1, ZBTB5, BEX4, SERPINB5, NPY, SORBS2, MSMO1, GPM6A, AP3S1, PLCB1, PPP3CA, SNX1, KRT13, TM9SF3, ADIRF, SGMS1, ST14, RABGAP1, RAN, LTBP1, CFB, PDSS1, ZNF532,
NDN, KIF5B, KRAS, ETNPPL, HPR, PCYOX1, OLFM1, LTF, UGDH, TAGLN, ADO, SORBS1, PLPP3, SPATS2L, TPD52L1, CHMP1B, FGG, ATF3, ID4, ATP1B3, TM2D3, SS18, FGR, NLRP2, IMPA2,
RGS2, MYL12B, SELENOP, ADH5, PAGE4, CCL18, TPM2, PBX3, CEP192, PDE4B, TWSG1, APOB, CUEDC2, RNF128, CD200, SLC1A1, VAPA, FOSB, SEC14L2, DHRS2, SLIT3, PROCR, FGF13, DES, WAC,
VPS13C, TSPAN1, TRAM1, HSD11B1, FAM162A, CDC123, CXADR, ADCY2, MTREX, SERPINB6, SEH1L, CD1E, CHD9, ACTC1, APLP2, MFAP2, PFKP, AMOTL2, LMOD1, TNC, YME1L1, MYH11, PSMG2, GRB14, FABP4,
ARMC1, CYP4B1, SAR1A, BACE2, GDI2, MMP12, EIF3A, MSRB2, RALBP1, TMEM158, METAP1, NPTN, ZNF274, PITRM1, ACTA2, CLDND1, TBC1D1, PLA2G2A, SERPINF1, RAMP1, DACH1, GLUL, CRABP2, SLC30A1
